Organism: Homo sapiens
Source: Enrichr library LINCS L1000 Chem Pert
Set type: genes differentially expressed after treatment with a drug or compound
Resource: https://clue.io/

Up-regulated or higher (48):
- CEP85 (centrosomal protein 85)
- GHR (growth hormone receptor)
- AAGAB (alpha and gamma adaptin binding protein)
- CA5BP1 (carbonic anhydrase 5B pseudogene 1)
- AURKA (aurora kinase A)
- ADH5 (alcohol dehydrogenase 5 (class III), chi polypeptide)
- BABAM2 (BRISC and BRCA1 A complex member 2)
- DCLK1 (doublecortin like kinase 1)
- PRY (PTPN13 like Y-linked)
- PLS1 (plastin 1)
- TGFBR2 (transforming growth factor beta receptor 2)
- ALAS1 (5'-aminolevulinate synthase 1)
- KAT7 (lysine acetyltransferase 7)
- CPNE6 (copine 6)
- GADD45A (growth arrest and DNA damage inducible alpha)
- C1orf35 (chromosome 1 open reading frame 35)
- GFAP (glial fibrillary acidic protein)
- CHMP6 (charged multivesicular body protein 6)
- PTMA (prothymosin alpha)
- IGFBP1 (insulin like growth factor binding protein 1)
- ATP6V0E1 (ATPase H+ transporting V0 subunit e1)
- GPX1 (glutathione peroxidase 1)
- BMP15 (bone morphogenetic protein 15)
- DYRK2 (dual specificity tyrosine phosphorylation regulated kinase 2)
- NPAS2 (neuronal PAS domain protein 2)
- C1QB (complement C1q B chain)
- LEPR (leptin receptor)
- PRCP (prolylcarboxypeptidase)
- ARL4C (ARF like GTPase 4C)
- CCDC59 (coiled-coil domain containing 59)
- NOTCH1 (notch receptor 1)
- APIP (APAF1 interacting protein)
- ATF5 (activating transcription factor 5)
- AHCYL2 (adenosylhomocysteinase like 2)
- C11orf71 (chromosome 11 open reading frame 71)
- APBA1 (amyloid beta precursor protein binding family A member 1)
- CCDC144A (coiled-coil domain containing 144A)
- KHDRBS3 (KH RNA binding domain containing, signal transduction associated 3)
- ARID1A (AT-rich interaction domain 1A)
- IL1R1 (interleukin 1 receptor type 1)
- KIF17 (kinesin family member 17)
- ACRV1 (acrosomal vesicle protein 1)
- SPAG7 (sperm associated antigen 7)
- EPB41L1 (erythrocyte membrane protein band 4.1 like 1)
- PTPRC (protein tyrosine phosphatase receptor type C)
- NARS1 (asparaginyl-tRNA synthetase 1)
- NPAS1 (neuronal PAS domain protein 1)
- MELK (maternal embryonic leucine zipper kinase)

Down-regulated or lower (42):
AASDHPPT, ADGRE3, ASGR1, ATP2C1, C2CD2, CASP3, CCDC85B, CCNC, CHML, CROCC, CTNND1, DAXX, DEGS1, DHTKD1, DMAC2L, DNAH17, DNAJC4, EED, ELAVL1, GPR161, GRB10, HNRNPH2, HUS1, ILRUN, KDELR2,
LINC01565, MAPKAPK2, METRN, MYL9, NOSIP, NUP93, NUS1P3, OGT, OXCT1, PRDX6, RECK, RFX5, SLC25A46, SMNDC1, SPTAN1, TUBB6, VPS72

Gene list: CPC005 VCAP 6H-vorinostat-10.0
